# Rimonabant (Hydrochloride)_AN3 CA

Organism: Homo sapiens
Source: Harmonizome dataset Tahoe Therapeutics Tahoe 100M Perturbation Atlas
Set type: drug perturbation
Association: gene-drug perturbation associations by differential expression of gene following drug perturbation
Measurement: gene expression by RNA-seq

Rimonabant (Hydrochloride) perturbation in AN3 CA cell line (Tahoe Therapeutics)

Increased expression (100):
VEGFA NPM1 TMSB4X FGFR1 GBE1 HSP90AB1 OGA HSP90B1 AHNAK MACF1 KDM3A ZNF292 TRA2A PRRC2C SET HNRNPU WDR45B MYL6 HMGB2 MKLN1 RAD21 FMNL2 PGK1 PTPRJ SPAG9
EYA1 RBM25 XPO1 UTRN LRBA TOP1 USP9X ASPH DST KLHDC10 ANP32A EIF4B IQGAP1 MAP4K5 PDGFC SPAG5 FGFR2 ACSL3 CTNND1 TAF15 POFUT4 PTMA CALD1 MKI67 CSDE1
DNAJC5 HNRNPA2B1 LCOR MYH9 ANKRD10 UACA PLEKHA7 GOLGA4 ARL6IP1 TNIP1 RAB6A PHF3 LUC7L2 TAC4 EEF1A1 TOP2A MNAT1 SPTBN1 P4HA1 SFPQ GNAI3 AGAP1 HNRNPM RNF145 MTUS1
ANLN PATJ LUC7L3 EXOC4 RREB1 OSBPL10 PPP6R3 RPL4 WDR26 PITPNC1 CHD3 P4HA2 TOP2B TANC1 EIF4A1 SMC4 PTPN12 UBR5 EIF4H HNRNPR PPP1R15A GSK3B SKIC3 EPB41L5 YEATS2

Decreased expression (100):
- GAPDH (glyceraldehyde-3-phosphate dehydrogenase)
- MEST (mesoderm specific transcript)
- VIM (vimentin)
- RPLP1 (ribosomal protein lateral stalk subunit P1)
- PDE4D (phosphodiesterase 4D)
- PRKG1 (protein kinase cGMP-dependent 1)
- PEG10 (paternally expressed 10)
- LOC112694756 (uncharaterized LOC112694756)
- HMGA1 (high mobility group AT-hook 1)
- EEF2 (eukaryotic translation elongation factor 2)
- ZFAND3 (zinc finger AN1-type containing 3)
- RPL11 (ribosomal protein L11)
- TEAD1 (TEA domain transcription factor 1)
- EGR1 (early growth response 1)
- RPL35A (ribosomal protein L35a)
- RPS24 (ribosomal protein S24)
- PDIA3 (protein disulfide isomerase family A member 3)
- RPS6 (ribosomal protein S6)
- NFIB (nuclear factor I B)
- TUBB (tubulin beta class I)
- ZFP36L1 (ZFP36 like 1 zinc finger CCCH-type)
- PKM (pyruvate kinase M1/2)
- RPL34 (ribosomal protein L34)
- SIK3 (SIK family kinase 3)
- ZMIZ1 (zinc finger MIZ-type containing 1)
- VDAC1 (voltage dependent anion channel 1)
- FTH1 (ferritin heavy chain 1)
- PHLDA1 (pleckstrin homology like domain family A member 1)
- HMGA2 (high mobility group AT-hook 2)
- JMJD1C (jumonji domain containing 1C)
- SLC6A8 (solute carrier family 6 member 8)
- RPLP0 (ribosomal protein lateral stalk subunit P0)
- PCM1 (pericentriolar material 1)
- ERBIN (erbb2 interacting protein)
- ARIH1 (ariadne RBR E3 ubiquitin protein ligase 1)
- VCL (vinculin)
- RPS20 (ribosomal protein S20)
- ADNP (activity dependent neuroprotector homeobox)
- IGF2 (insulin like growth factor 2)
- FTL (ferritin light chain)
- MGP (matrix Gla protein)
- PALLD (palladin, cytoskeletal associated protein)
- WNK1 (WNK lysine deficient protein kinase 1)
- POTEF (POTE ankyrin domain family member F)
- LDHA (lactate dehydrogenase A)
- RANBP17 (RAN binding protein 17)
- ARID2 (AT-rich interaction domain 2)
- GSE1 (Gse1 coiled-coil protein)
- ATP1B3 (ATPase Na+/K+ transporting subunit beta 3)
- DOCK3 (dedicator of cytokinesis 3)
- RPL12 (ribosomal protein L12)
- S100A9 (S100 calcium binding protein A9)
- BMPR2 (bone morphogenetic protein receptor type 2)
- ARID1A (AT-rich interaction domain 1A)
- SCD (stearoyl-CoA desaturase)
- RPL28 (ribosomal protein L28)
- LINGO2 (leucine rich repeat and Ig domain containing 2)
- FAM193A (family with sequence similarity 193 member A)
- SEMA6A (semaphorin 6A)
- PDS5A (PDS5 cohesin associated factor A)
- PBX3 (PBX homeobox 3)
- TAF1D (TATA-box binding protein associated factor, RNA polymerase I subunit D)
- RFX2 (regulatory factor X2)
- MSRB3 (methionine sulfoxide reductase B3)
- FER (FER tyrosine kinase)
- MAP1B (microtubule associated protein 1B)
- GATAD2A (GATA zinc finger domain containing 2A)
- EIF4G2 (eukaryotic translation initiation factor 4 gamma 2)
- PRKDC (protein kinase, DNA-activated, catalytic subunit)
- RPS19 (ribosomal protein S19)
- VPS13B (vacuolar protein sorting 13 homolog B)
- RACK1 (receptor for activated C kinase 1)
- RDX (radixin)
- RPL30 (ribosomal protein L30)
- NBEA (neurobeachin)
- SSBP2 (single stranded DNA binding protein 2)
- PDE10A (phosphodiesterase 10A)
- ATRX (ATRX chromatin remodeler)
- ANKHD1 (ankyrin repeat and KH domain containing 1)
- CLINT1 (clathrin interactor 1)
- RPS5 (ribosomal protein S5)
- RPL36 (ribosomal protein L36)
- GLG1 (golgi glycoprotein 1)
- SPRY4 (sprouty RTK signaling antagonist 4)
- B2M (beta-2-microglobulin)
- ITGB1 (integrin subunit beta 1)
- RPL32 (ribosomal protein L32)
- SLC2A3 (solute carrier family 2 member 3)
- RPS2 (ribosomal protein S2)
- B3GALT1 (beta-1,3-galactosyltransferase 1)
- HIP1 (huntingtin interacting protein 1)
- AFF4 (ALF transcription elongation factor 4)
- CRY1 (cryptochrome circadian regulator 1)
- TFDP2 (transcription factor Dp-2)
- SIN3A (SIN3 transcription regulator family member A)
- SLC38A2 (solute carrier family 38 member 2)
- TMEM87A (transmembrane protein 87A)
- SLMAP (sarcolemma associated protein)
- SHOC2 (SHOC2 leucine rich repeat scaffold protein)
- TIMP2 (TIMP metallopeptidase inhibitor 2)
